Organism: Homo sapiens
Source: Enrichr library LINCS L1000 Chem Pert Consensus Sigs
Set type: genes differentially expressed after treatment with a drug or compound
Resource: https://maayanlab.cloud/sigcom-lincs/#/Download

Up-regulated or higher (247):
KRT15, CD40, THY1, GJA1, LGR5, NCAPG2, CDC45, ATP1A1, MNDA, TGFBI, THEM6, SYBU, CYB5A, GATM, ATP9A, DIO2, S100A8, AHR, ATP5PD, HIPK1, MFAP3L, SEZ6L2, VCAN, GRIA2, CRH,
EIF5A, MT1E, BASP1, C2CD2, HDAC4, ASAP1, PDZK1IP1, SALL1, PFKFB3, DLG5, FBLN2, SYNM, E2F2, AQP3, FANCI, JADE2, MAF, LEF1, DNAJA1, PMEPA1, KCTD3, MSX1, MAP3K5, MMP3, MTHFD1,
ASRGL1, HEY2, FAM168A, IRS2, PDZD8, KLK7, WNT5A, HSPA1A, HLA-DQA1, CCL17, KYNU, SEC14L1, ACADVL, CD1B, TBX3, ACSL1, SLC39A14, GAS7, TMEM123, PDE4B, EXO1, PHLPP1, BLM, SYT17, CDC25B,
SCGB2A2, ABHD5, ATP1A2, SPRED2, SYT1, PRKCA, S100A7, CASP2, GREM1, EPN2, STAU1, MYOF, CA2, ACAD8, CANX, SRGN, FGL2, RXRA, TM9SF3, USP7, TLR4, CDC25A, CBR3, HSPH1, GPSM2,
ANGPT2, CXCL5, LAP3, PLSCR3, CDH2, LRP4, SHCBP1, SLC39A8, FKBP5, E2F8, CX3CR1, KIF11, KIF14, MT3, FOXM1, PLK1, MYRIP, CALML3, GAD1, LMO2, CTNND2, HSPA4, MCCC2, NMU, SLURP1,
LAMP1, APLP2, CST6, ANXA1, HSD11B1, PFAS, SPC25, FLG, ZBTB38, SLC7A1, RTN3, SDC3, COMT, MAOB, KCNJ16, ID3, RUBCNL, VDR, SRPX2, EPS8, PLPP3, IGFBP5, TFAP2C, HOMER2, RAI14,
CCT5, TFPI, APOLD1, RAPGEF2, CSPG5, CST1, SUV39H1, RELN, HS2ST1, CSGALNACT1, STC1, TYRP1, GNG12, SCGB1D2, INHBB, OPHN1, MAFB, PTCH1, FAM111A, NID2, ST6GALNAC2, CLTB, MANSC1, HIP1R, ARNT2,
NUP85, LDHB, PIEZO1, CD1E, RPS4Y1, PLXDC1, CDT1, STEAP1B, SLC22A4, HMGCS1, CXCL12, SLC6A1, ECT2, FADS1, S100A9, NSD2, MMP7, HMGCS2, MME, MMP12, RFC5, RASSF2, KRT14, QPCT, TMC5,
DDX17, PLEKHA5, PARP8, ANO1, DSG1, USP6NL, PDLIM4, TYMS, DKK3, LOXL2, MICALL1, GAL, RRM2, SLC12A2, ITPK1, COL4A2, BRCA1, PARN, MCM10, PRKAR2B, PLPPR1, APOD, DNAJA3, MIPEP, HELLS,
IPO13, MAGEB2, TRIM2, AFF1, SEMA5A, NOTCH3, RRM1, FOXF2, HTATIP2, BAG3, CPS1, CEBPB, CRYBG1, FHOD3, ALCAM, KRT17, SPOCK1, HSPA8, SLC1A1, KRT5, ERI2, PTPRE

Down-regulated or lower (241):
UAP1, RETREG1, F2RL1, UPK1B, DUSP5, FIS1, CCL5, MYRF, ANGPT1, MAGED2, CCL20, ZNF91, CD9, ZNF652, A2M, CPA3, CD19, TES, FRZB, HPGD, DOCK4, ISG20, ZNF277, CDC20, SST,
UBE2W, CST7, AUTS2, MMP10, VCPKMT, LPAR6, ZSCAN18, ANXA3, GSDME, ANKRD11, RBP4, PLAGL1, NXT1, STK26, CXCL13, IL32, BST2, WIPI1, RGS4, FUT1, DDIT3, RAB32, FGFBP1, IMPA1, NDNF,
RPS5, CHRNA1, GNA15, RAD23A, SGCE, SGPP1, PRDX6, POLR2I, AKR1C2, IRF1, VEZF1, ORM1, DCN, ADGRG6, NUPR1, SNX7, TNNC1, SELENOP, SLPI, COPE, TGFBR3, RHOC, CKB, GPX2, IKZF1,
LRRC37A3, CHGB, IER3, SCNN1A, FN1, TXNDC9, FBN2, CTSZ, IDS, CORO1A, ALDH1A1, CERK, MYL1, CGRRF1, PEG3, ALAS2, TRAF1, DUSP11, SDC4, HPGDS, LRRC17, TCL1A, SCGB1A1, SLC12A7, DNM1L,
UBE2N, GPNMB, ARL6IP5, SMC6, LMO4, MAGEA6, ATF3, NPIPB3, PLA2G2A, SPIB, MLF1, ATP8B1, HACD1, CLDN7, RCAN2, NFKBIE, CFDP1, STUB1, ARPP19, MAGEA3, CXCL10, MTERF3, RSAD2, LSP1, TAF7,
CCR7, PLEKHF2, PFN2, ACP5, CAPG, LIN37, STK10, WASL, ASS1, GEM, MGAT2, S100P, IL1A, FKBP1B, CREB1, RLF, PDCD10, SDC2, DDIT4, TP53I3, SPOCK2, MFAP4, CLCA4, PLAC8, PCSK1,
SNAI2, VLDLR, IGFBP2, ANKRD49, ACAT2, ABHD17A, COPS4, ZNF44, RBM34, ABCA8, SOBP, RFTN1, UGCG, RPL36, MBP, BSG, GPR171, DNAJB9, ZNF562, OPTN, SASH3, TSPAN1, HSD17B12, ACP1, PEG10,
MRPS10, SERPINI1, ADGRL2, CLDND1, LUM, ODC1, LIF, MYO5C, RSL24D1, TMEM50B, CD48, MAPK6, CKM, WT1, AKR1B10, CANT1, CEBPG, TTN, ACTR10, GZMA, LPXN, GCH1, GRK5, KRT19, CLIC5,
WFDC1, PTGER4, FBXL12, SERPINF1, ARHGEF3, CCNA1, P2RX1, FGFR4, UXS1, COG5, GCNT3, SLC2A1, KLHL41, LPIN1, TCF21, SELENBP1, BMP5, AK1, PDIA3, RNF7, TBCB, TRIM13, GATA6, NCF4, XAF1,
TCTA, ADAMDEC1, LAPTM4B, BMP2, ASNS, DLST, CYP4B1, HSPA13, SLN, B3GNT2, PTGIS, SAMSN1, POSTN, KLF6, BTG3, GSTA4

Gene set: Racephedrine
